CPC012 PC3 6H-vu0410183-2-10.0
Homo sapiens, Enrichr library LINCS L1000 Chem Pert

Set type: genes differentially expressed after treatment with a drug or compound
Resource: https://clue.io/

Up-regulated or higher (43):
- AP1M2 (adaptor related protein complex 1 subunit mu 2)
- REX1BD (required for excision 1-B domain containing)
- PLXND1 (plexin D1)
- BIRC2 (baculoviral IAP repeat containing 2)
- CDC25B (cell division cycle 25B)
- HNF4G (hepatocyte nuclear factor 4 gamma)
- TLCD3A (TLC domain containing 3A)
- GRID2 (glutamate ionotropic receptor delta type subunit 2)
- APOC4 (apolipoprotein C4)
- ERLIN1 (ER lipid raft associated 1)
- DPT (dermatopontin)
- GRN (granulin precursor)
- IGFBP1 (insulin like growth factor binding protein 1)
- NOSIP (nitric oxide synthase interacting protein)
- RHOV (ras homolog family member V)
- FLJ42627 (uncharacterized LOC645644)
- ADCY2 (adenylate cyclase 2)
- ASGR2 (asialoglycoprotein receptor 2)
- C6orf62 (chromosome 6 open reading frame 62)
- GTF2H3 (general transcription factor IIH subunit 3)
- CDKN2D (cyclin dependent kinase inhibitor 2D)
- MISP (mitotic spindle positioning)
- NKAPD1 (NKAP domain containing 1)
- ADH5 (alcohol dehydrogenase 5 (class III), chi polypeptide)
- ARID1A (AT-rich interaction domain 1A)
- ESS2 (ess-2 spliceosome associated protein)
- MFNG (MFNG O-fucosylpeptide 3-beta-N-acetylglucosaminyltransferase)
- CREB3L1 (cAMP responsive element binding protein 3 like 1)
- FEZ2 (fasciculation and elongation protein zeta 2)
- FAIM (Fas apoptotic inhibitory molecule)
- BBX (BBX high mobility group box domain containing)
- APOE (apolipoprotein E)
- SNCA (synuclein alpha)
- EPS8L1 (EPS8 signaling adaptor L1)
- PTK2B (protein tyrosine kinase 2 beta)
- CD3E (CD3 epsilon subunit of T-cell receptor complex)
- CDHR1 (cadherin related family member 1)
- RBM15B (RNA binding motif protein 15B)
- AKT1 (AKT serine/threonine kinase 1)
- DHX9 (DExH-box helicase 9)
- TAF4 (TATA-box binding protein associated factor 4)
- GGA1 (golgi associated, gamma adaptin ear containing, ARF binding protein 1)
- EPOR (erythropoietin receptor)

Down-regulated or lower (26):
ADK, ALDH3A2, CA5BP1, CD24, CDC42, CENPC, CTTN, DTNA, EFCAB14, EML3, FUBP1, HAVCR1, ID4, IFT74, IMPDH1, IMPG1, KIAA0509, KIAA0513, MAN2B1, MVB12B, NRCAM, NRIP3, PAFAH1B3, PCMT1, RAI14,
WSB1
